Organism: Homo sapiens
Source: Harmonizome dataset LINCS L1000 CMAP Chemical Perturbation Consensus Signatures
Set type: small molecule perturbation
Association: gene-small molecule associations by differential expression of gene following small molecule perturbation
Measurement: gene expression by L1000 assay

Increased expression (1):
- ALDOC (aldolase, fructose-bisphosphate C)

Set: scriptaid
